Gene set: 9hr galactosamine
Species: Rattus norvegicus
Database: Enrichr library TG GATES 2020
Set type: genes differentially expressed in rat or human cells and tissues after a compound
Resource: https://toxico.nibiohn.go.jp/english/

Genes (121):
Slco1a4, Sec16b, Rbm39, Tshz1, Resp18, 2610008E11Rikl, Tbc1d14, Id4, Eif2ak3, Thoc2, Zbtb5, Dennd1b, Vcan, Psmg3, Rnf19a, Plpp3, Prrc1, Eif2b4, Ubiad1, Zbtb8a, Rbm33, Nmnat3, Cirsr, Golph3l, Zfhx3,
Tnrc6a, Nacc2, Grpel2, Pomk, 4933427D14Rikl, Eml4, Per3, Arl5c, Ppp1r15b, Slc38a3, Rdx, Mplkip, Prickle2, Rabep2, Ulk1, Rab33b, Lrig1, LOC102546432, C2cd2l, Tlk1, Zfp266, Hnrnpu, Asl, Blzf1, Sos1,
Cped1, Slc22a4, Dguok, LOC100909928, Aldh1a1, Lin7a, Azin2, LOC102550606, Siah2, Rtn3, Ccdc149, St6galnac3, Jade1, Oaf, Large1, Fnip2, Cdkl5, Hbp1, Tmem268, Kat6b, Frmd4b, Rnf6, Zfpl1, Cyp7a1, Eef2k,
Ogfrl1, Fbxl4, Lmna, Esrrg, Eps8l2, Terf2ip, Slpi, Vars2, Fam20c, Rhbdf1, Setd5, Taf5, Tor1aip2, Homer1, Proser2, Oxsm, Fbrsl1, Nr4a1, Zfp451, Rexo4, Sall1, Spag9, Elapor1, Pkp2, Klhl22,
Tat, Zfp189, Phactr4, Epb41l1, Crybg2, Rbm5, Plce1, Socs3, Dock10, Steap4, Batf3, Stx5, Atp8b2, Pdcd4, Zfp207, Zfp518b, Cep152, Aebp2, Hexim1, Galnt4, Arhgap35
